Organism: Homo sapiens
Source: Harmonizome dataset LINCS L1000 CMAP Chemical Perturbation Consensus Signatures
Set type: small molecule perturbation
Association: gene-small molecule associations by differential expression of gene following small molecule perturbation
Measurement: gene expression by L1000 assay

Increased expression (175):
RADX, TMED5, BNIP3L, TAX1BP1, YPEL5, GTF2B, THAP9-AS1, COPB1, WDR47, SLC33A1, NCOA3, SPSB1, INSIG1, ZSWIM8, RMC1, SHOC2, EIF4A2, SETX, CCDC28A, PANK3, BPGM, ACAP2, CTR9, ETFDH, MIR22HG,
NFIL3, IL1RAP, BCL10, KLHL24, C6, RALA, UBE2W, SYF2, MAP1LC3B, GOLGA5, IDI1, RYBP, HBP1, PAPSS2, ITGA9, HSPA13, SYK, PLSCR1, CRLF3, ZDHHC13, IGFBP5, CCNG2, TMEM41B, NARF, MOSPD1,
CHCHD7, AGO3, BSDC1, SPAG9, GGNBP2, BTG1, IFT20, ACSL4, AMMECR1, CASP3, ACSL1, DNAJC6, SERINC1, MACO1, DNAJC3, ZBTB11, FABP4, CT55, UGT2B15, PIKFYVE, C6orf62, ATF3, COQ10B, ITSN2, KATNA1,
NPTX2, FGB, ASNS, HMGCR, DNAJB4, GOLGA8H, NFASC, LY96, TRAPPC2, XYLT1, RBM15, CRABP1, TOB1, CBR4, PRP4K, MYOZ2, PLEKHM1, SEC24C, VASH2, LAPTM4A, DNAJB14, PDCD10, FUBP1, HNRNPH2, SPARCL1,
LIG4, CCDC15, SUN1, GABARAPL2, EIF1, SYBU, PAQR3, KCTD9, ZNF222, SYNJ1, FEM1C, ASS1, MAN1A1, DMTF1, MSMO1, CREG1, ZNF451, SEL1L, MED23, MCM2, ICAM5, PIGA, SLC6A2, DKFZP586I1420, GFOD1,
SIRT7, CSRNP2, SUSD4, TACC1, RAB33A, CERT1, RSRP1, TBPL1, NUP58, ATP6AP2, TIPARP, GHR, CYTH1, STK17A, MORC3, CEACAM7, SAR1B, ARHGAP5, MAOB, VPS4B, COL4A3, SCGB2A2, TERF2IP, ANKRD12, BAMBI,
SGCD, TSG101, COL15A1, EIF1B, GOLGB1, TAOK3, SH3YL1, CDK7, PHKA2, CEACAM1, TMEM39A, PEX13, IL1R2, TRPS1, SS18L1, SLC38A2, ZNF654, GPNMB, RNF34, ACTR6, CALCOCO2, INSR, TGDS, ADH1B, ERP44

Decreased expression (229):
DLGAP5, TSKU, DDR1, TFAP4, TNFSF12, TLCD3A, ALDH3B1, SCRN1, TP53, MLLT11, ALG8, MLST8, WDR74, SLC11A2, ALKBH4, SYDE1, DPAGT1, TRMT61A, SLC29A1, TRIM17, NME4, SALL2, EML3, JADE2, GTF2IRD1,
GEMIN4, PMF1, PKP4, APEX1, PAAF1, SLC25A6, PARP3, PDLIM4, ROM1, NAGLU, PFAS, RIN1, SNU13, PHLDB1, MRPS34, MXRA8, TMEM186, TSR3, MTHFD1, DNM1, HDGF, FBL, SRM, PRMT5, PIGO,
PPP1R14B, C11orf21, PEX10, RRS1, KNOP1, PTGES2, ITGA3, TBKBP1, BEX3, HNRNPUL1, ATIC, TMEM258, NOL6, GIP, MRPL9, ALG12, TIMM22, ANP32A, URM1, NXN, DHRS12, GPAA1, ERGIC3, TNFRSF14, ZNF239,
VRTN, ATAD3A, DVL1, IGHMBP2, LIMD2, IRAK1, U2AF2, THAP11, DOLK, ARL2, GRWD1, MRPS2, NCR3, MTHFSD, METTL1, METTL13, TNS4, B9D1, HDAC9, VEGFB, SMG7, HNRNPD, FAM174C, HSPA1A, NDUFS8,
HOXA10, EPB41L1, CCDC86, MRGBP, RELB, SDR39U1, EXOSC4, H2AX, TSR1, BMP4, KEAP1, RITA1, DTNB, CTDSP1, PSMB5, PHB2, EEF2KMT, GALE, ARAP3, NYX, SORD, MRPL24, POMGNT1, CSTPP1, ZKSCAN3,
AKR1B1, TAPBPL, FAM124B, ZNF692, FARSA, FOLR1, SMYD5, THOC6, SULT1E1, TRIM16, CHCHD3, LRFN4, SCARA3, ZBED1, TRIP6, SHARPIN, PUDP, SPG21, BTBD2, BOK, DNPH1, LARS2, MAP2K5, FGD1, ENTREP3,
ZNHIT2, RCC1L, HAVCR1, PRDX2, OR51E2, SOX9, BYSL, ZNF696, MTMR2, ZC3H4, DPPA4, RRP9, KCTD14, PPAN, CDK4, COA4, MINDY1, KANK2, P3H3, RSL1D1, SETDB1, RNF126P1, CORO2B, C3orf18, ARHGEF17,
ARRB1, DGCR11, SNUPN, WSCD1, KDM8, LARP1, RPS6KA4, PDLIM1, NCKIPSD, PFN1, CDC42EP2, GTF3C2, MLH3, NLE1, PCBP4, LAMC1, TIMM13, CCKBR, ZNF783, MTHFS, ACP6, FBRS, SETD1A, PTPN9, CTBP2,
AVEN, TCF12, SUMO3, SYNGR3, RDH8, ACBD4, BANF1, LSM2, EFEMP2, PDE4D, TMEM121, ENTR1, GRINA, TNFRSF10C, PUM3, ADGRE5, CROCC, ITPK1, SLC39A4, USP5, SART3, ERBB2, LHX1, DPH2, CLCF1,
GSTM2, PRDM11, GABRR2, STOML2

Set: BRD-K62708569
